Organism: Homo sapiens
Source: Harmonizome dataset Tahoe Therapeutics Tahoe 100M Perturbation Atlas
Set type: drug perturbation
Association: gene-drug perturbation associations by differential expression of gene following drug perturbation
Measurement: gene expression by RNA-seq

Increased expression (100):
HMGA2, NALF1, CD44, MYO10, PDE3A, SERPINE1, EXT1, MAP4K4, NAV1, VCL, FNDC3B, HIVEP2, ZSWIM6, EGFR, DCBLD2, ASPH, GLIS3, PHLDA1, FNDC3A, COL6A3, PALM2AKAP2, SLC38A2, INTS6, ITGA2, SGIP1,
NOTCH2, RUNX1, PITPNC1, TFPI, PDLIM5, PRELID2, LTBP1, TIMP1, PLOD2, MMAB, MAGI2, TGFBI, SIPA1L1, COL5A3, PDE8A, ANKRD28, SH3RF1, VEGFC, ADAMTS6, IMMP2L, WWTR1, PICALM, JARID2, PPFIBP1, RCOR1,
LAMC1, AGAP1, RAD51B, BRIP1, ZNF638, ARHGAP31, WNT2B, NABP1, CLIC4, NR3C1, ITGAV, ANO6, MBD5, MAML2, ZBTB20, BPTF, NAA16, SLC4A7, EGR1, CXCL8, HIPK2, ATP1B3, FER, SMYD3, SPRED2,
CALD1, KCNMA1, CLIP2, JAG1, PALLD, SFPQ, STARD13, KLF12, EPAS1, NRP1, MICAL2, ARHGAP24, KPNA4, PTK2, MSN, PCBP2, YAP1, ATP2B1, SLC2A13, ITPRID2, IQCJ-SCHIP1, MYO1D, RFX8, FOXP1, TANC2

Decreased expression (100):
- VIM (vimentin)
- HSPA5 (heat shock protein family A (Hsp70) member 5)
- MMP1 (matrix metallopeptidase 1)
- HSP90B1 (heat shock protein 90 beta family member 1)
- COL1A1 (collagen type I alpha 1 chain)
- FTL (ferritin light chain)
- TPT1 (tumor protein, translationally-controlled 1)
- GREM1 (gremlin 1, DAN family BMP antagonist)
- CAVIN1 (caveolae associated protein 1)
- FAM13A (family with sequence similarity 13 member A)
- GOLGA4 (golgin A4)
- ADM (adrenomedullin)
- PTMA (prothymosin alpha)
- TMSB10 (thymosin beta 10)
- GAPDH (glyceraldehyde-3-phosphate dehydrogenase)
- NDRG1 (N-myc downstream regulated 1)
- TPM4 (tropomyosin 4)
- CALR (calreticulin)
- COL6A2 (collagen type VI alpha 2 chain)
- ERO1A (endoplasmic reticulum oxidoreductase 1 alpha)
- IER3 (immediate early response 3)
- CANX (calnexin)
- P4HA1 (prolyl 4-hydroxylase subunit alpha 1)
- REV3L (REV3 like, DNA directed polymerase zeta catalytic subunit)
- RPLP1 (ribosomal protein lateral stalk subunit P1)
- TFPI2 (tissue factor pathway inhibitor 2)
- S100A6 (S100 calcium binding protein A6)
- HILPDA (hypoxia inducible lipid droplet associated)
- KDM3A (lysine demethylase 3A)
- NAMPT (nicotinamide phosphoribosyltransferase)
- COL3A1 (collagen type III alpha 1 chain)
- CALU (calumenin)
- PRKG1 (protein kinase cGMP-dependent 1)
- ANXA2 (annexin A2)
- RBPJ (recombination signal binding protein for immunoglobulin kappa J region)
- MXI1 (MAX interactor 1, dimerization protein)
- TAF1D (TATA-box binding protein associated factor, RNA polymerase I subunit D)
- RPL35A (ribosomal protein L35a)
- RAB1A (RAB1A, member RAS oncogene family)
- LCORL (ligand dependent nuclear receptor corepressor like)
- PAG1 (phosphoprotein membrane anchor with glycosphingolipid microdomains 1)
- WSB1 (WD repeat and SOCS box containing 1)
- USP3 (ubiquitin specific peptidase 3)
- GNAS (GNAS complex locus)
- INSIG1 (insulin induced gene 1)
- HLA-E (major histocompatibility complex, class I, E)
- STC1 (stanniocalcin 1)
- RPS3 (ribosomal protein S3)
- AP3B1 (adaptor related protein complex 3 subunit beta 1)
- P4HB (prolyl 4-hydroxylase subunit beta)
- FTH1 (ferritin heavy chain 1)
- TM4SF1 (transmembrane 4 L six family member 1)
- SOD2 (superoxide dismutase 2)
- HSP90AB1 (heat shock protein 90 alpha family class B member 1)
- KPNB1 (karyopherin subunit beta 1)
- RLF (RLF zinc finger)
- PRRX1 (paired related homeobox 1)
- LMNA (lamin A/C)
- LMAN1 (lectin, mannose binding 1)
- RPL34 (ribosomal protein L34)
- OGA (O-GlcNAcase)
- RPL26 (ribosomal protein L26)
- HLA-B (major histocompatibility complex, class I, B)
- P4HA2 (prolyl 4-hydroxylase subunit alpha 2)
- WDR45B (WD repeat domain 45B)
- CLINT1 (clathrin interactor 1)
- NOP58 (NOP58 ribonucleoprotein)
- NPEPPS (aminopeptidase puromycin sensitive)
- BTG1 (BTG anti-proliferation factor 1)
- RPS27A (ribosomal protein S27a)
- ASAP1 (ArfGAP with SH3 domain, ankyrin repeat and PH domain 1)
- RPS6 (ribosomal protein S6)
- SPARC (secreted protein acidic and cysteine rich)
- CSDE1 (cold shock domain containing E1)
- POLR2A (RNA polymerase II subunit A)
- RPL13A (ribosomal protein L13a)
- RPL12 (ribosomal protein L12)
- HDLBP (high density lipoprotein binding protein)
- FGFR1 (fibroblast growth factor receptor 1)
- COL4A2 (collagen type IV alpha 2 chain)
- YBX1 (Y-box binding protein 1)
- RAD21 (RAD21 cohesin complex component)
- RPS24 (ribosomal protein S24)
- MORF4L2 (mortality factor 4 like 2)
- LOC112694756 (uncharaterized LOC112694756)
- RPS12 (ribosomal protein S12)
- EIF1 (eukaryotic translation initiation factor 1)
- SUCO (SUN domain containing ossification factor)
- FAM162A (family with sequence similarity 162 member A)
- LAMB3 (laminin subunit beta 3)
- PJA2 (praja ring finger ubiquitin ligase 2)
- TMSB4X (thymosin beta 4 X-linked)
- YBX3 (Y-box binding protein 3)
- RAI1 (retinoic acid induced 1)
- ARHGAP35 (Rho GTPase activating protein 35)
- DDIT4 (DNA damage inducible transcript 4)
- TMEM158 (transmembrane protein 158)
- COPB1 (coat protein complex I subunit beta 1)
- FRMPD4 (FERM and PDZ domain containing 4)
- SERF2 (small EDRK-rich factor 2)

Set: Lenalidomide (hemihydrate)_hTERT-HPNE
Lenalidomide (hemihydrate) perturbation in hTERT-HPNE cell line (Tahoe Therapeutics)
